Gene set: STX7
Organism: Homo sapiens
Source: Harmonizome dataset CM4AI KOLF21J CRISPRi Gene Perturbation Atlas
Set type: gene perturbation
Association: gene-gene perturbation associations by differential expression of gene A following perturbation of gene B
Measurement: gene expression by RNA-seq
syntaxin 7.  (NCBI Entrez Gene Database, 8417)

Increased expression (205):
CD79A SLC26A4 FBXL8 DUXB CELF6 CD1D MUC1 OR2A42 DGAT2L6 CNTNAP4 XPNPEP1 SRSF2 CES1 CLEC3A MAGEB1 IFT22 PTPRC PRB2 PCDHA7 ATP13A4 ELAVL4 PRB1 TBX15 PTH2 NOTUM
GNAT3 TNFRSF6B C1orf141 KCNE2 CLEC5A ATP8B2 SHE LRRIQ4 TPSD1 NRROS FAM221B NEU4 CIITA CCL3L3 TAS2R1 TNFSF10 MFAP5 SHCBP1L GIMAP4 ALPK2 S100A7 PTP4A1 CIROZ DEFB108B SPATS1
UNC93A YIPF7 TAS2R60 CEACAM6 ANO3 ABCC11 TMPRSS7 CCDC9B MYOCOS WDR97 SPMIP9 THSD8 DEFB109B C1orf232 FAM246C ZNF593OS GREP1 SERTM2 CATSPERZ TMPRSS4 SMPX CCR3 PRR4 ZIK1 CFAP45
PDE1B TLR8 IL5 FGGY SCRT1 S100G CELA2A SAMD11 PELI1 REP15 TRPA1 NDP HNF1A LTF DLK2 PABPC1L2A FGFBP1 NPIPB9 AMER3 RSPH10B2 ARR3 DUOX2 SPINK9 HTR1E PAGE4
HTATIP2 GABRR3 PCDHGA4 EFCAB3 CEBPE ACCSL POU3F2 CARD6 ESAM FNDC8 AKR1B15 EREG CH25H TCEA3 OR56A3 PCDHGA7 LMOD2 ZNF835 NYX C1orf105 DHRS11 TSPAN19 KCNA2 KCNA7 CNR2
CLEC18A DLX6 VAV1 SCNN1B P2RX2 PLA1A EGR3 ZNF596 SVOP PRR35 ZC3H12D ANKRD55 PIP LIF PADI4 HMX3 ANGPTL6 MRC1 SERPINC1 IKZF3 CHRNB2 GALNT5 PNLDC1 KIF19 RNASE6
GPT CD3D FAM199X EYA4 SPX GALP PTK6 LST1 PNOC GOLGA6D CYP2W1 SLC51B TMPRSS13 ST18 CCDC163 APOL2 SP3 KLF12 PTGS1 CD63 KCNJ9 R3HCC1L H2AC6 KLHL31 MACROH2A1
SYCP3 FADS3 PEX5L RGPD4 MMP25 MRPS2 RAB3D NAGK TRMT10A MARCKS STOML2 NR3C2 RAB6B CDKAL1 MIPEP TRIM65 KANTR RIT2 LRRC4 TUBB SCLT1 FAM78A SHISAL2B GLOD4 LCA5L
GLRX CTIF NABP1 KRCC1 NEDD1

Decreased expression (129):
- CCDC138 (coiled-coil domain containing 138)
- RABL3 (RAB, member of RAS oncogene family like 3)
- ONECUT2 (one cut homeobox 2)
- TEDC1 (tubulin epsilon and delta complex 1)
- C19orf73 (chromosome 19 open reading frame 73)
- EBF4 (EBF transcription factor 4)
- DNAH7 (dynein axonemal heavy chain 7)
- C5orf58 (chromosome 5 open reading frame 58)
- LRFN1 (leucine rich repeat and fibronectin type III domain containing 1)
- CCK (cholecystokinin)
- USP42 (ubiquitin specific peptidase 42)
- ENG (endoglin)
- POPDC3 (popeye domain cAMP effector 3)
- KLHDC8B (kelch domain containing 8B)
- FMO3 (flavin containing dimethylaniline monoxygenase 3)
- EXOC3L2 (exocyst complex component 3 like 2)
- ZNF346 (zinc finger protein 346)
- STX7 (syntaxin 7)
- MTSS1 (MTSS I-BAR domain containing 1)
- TM6SF2 (transmembrane 6 superfamily member 2)
- CHRNA9 (cholinergic receptor nicotinic alpha 9 subunit)
- NPR1 (natriuretic peptide receptor 1)
- SLC26A6 (solute carrier family 26 member 6)
- LRRTM4 (leucine rich repeat transmembrane neuronal 4)
- TEX15 (testis expressed 15, meiosis and synapsis associated)
- RIBC2 (RIB43A domain with coiled-coils 2)
- NCOA6 (nuclear receptor coactivator 6)
- LOC124902694 (uncharacterized LOC124902694)
- VSTM2B (V-set and transmembrane domain containing 2B)
- HEATR4 (HEAT repeat containing 4)
- DACH1 (dachshund family transcription factor 1)
- IFI16 (interferon gamma inducible protein 16)
- AMBP (alpha-1-microglobulin/bikunin precursor)
- OLIG1 (oligodendrocyte transcription factor 1)
- KLLN (killin, p53 regulated DNA replication inhibitor)
- SP6 (Sp6 transcription factor)
- PMPCB (peptidase, mitochondrial processing subunit beta)
- SLC22A8 (solute carrier family 22 member 8)
- SYCP1 (synaptonemal complex protein 1)
- ID1 (inhibitor of DNA binding 1)
- GADL1 (GAD like acidic amino acid decarboxylase 1)
- OR2A25 (olfactory receptor family 2 subfamily A member 25)
- TRPV2 (transient receptor potential cation channel subfamily V member 2)
- CD19 (CD19 molecule)
- EGFL6 (EGF like domain multiple 6)
- TTPA (alpha tocopherol transfer protein)
- PTGER4 (prostaglandin E receptor 4)
- LMO1 (LIM domain only 1)
- TLDC2 (TBC/LysM-associated domain containing 2)
- DNAAF19 (dynein axonemal assembly factor 19)
- KIF4B (kinesin family member 4B)
- H2AC13 (H2A clustered histone 13)
- FNDC9 (fibronectin type III domain containing 9)
- GRIN3B (glutamate ionotropic receptor NMDA type subunit 3B)
- H3-7 (H3.7 histone (putative))
- TBXA2R (thromboxane A2 receptor)
- S100A14 (S100 calcium binding protein A14)
- PKHD1L1 (PKHD1 like 1)
- TENT5D (terminal nucleotidyltransferase 5D)
- TSPAN16 (tetraspanin 16)
- KLHDC1 (kelch domain containing 1)
- ABCA8 (ATP binding cassette subfamily A member 8)
- KASH5 (KASH domain containing 5)
- PSTPIP1 (proline-serine-threonine phosphatase interacting protein 1)
- OR52N2 (olfactory receptor family 52 subfamily N member 2)
- AZU1 (azurocidin 1)
- NAT16 (N-acetyltransferase 16 (putative))
- PLA2G2C (phospholipase A2 group IIC)
- GH2 (growth hormone 2)
- WFDC1 (WAP four-disulfide core domain 1)
- PGAP3 (post-GPI attachment to proteins phospholipase 3)
- WIPI1 (WD repeat domain, phosphoinositide interacting 1)
- LINGO2 (leucine rich repeat and Ig domain containing 2)
- RAB11FIP4 (RAB11 family interacting protein 4)
- ANKUB1 (ankyrin repeat and ubiquitin domain containing 1)
- NDST3 (N-deacetylase and N-sulfotransferase 3)
- MYO18B (myosin XVIIIB)
- SUPT20H (SPT20 homolog, SAGA complex component)
- DNAH3 (dynein axonemal heavy chain 3)
- AAAS (aladin WD repeat nucleoporin)
- S100A4 (S100 calcium binding protein A4)
- MTG2 (mitochondrial ribosome associated GTPase 2)
- GALNTL6 (polypeptide N-acetylgalactosaminyltransferase like 6)
- CACNA1G (calcium voltage-gated channel subunit alpha1 G)
- MYH2 (myosin heavy chain 2)
- ADCY10 (adenylate cyclase 10)
- FMO1 (flavin containing dimethylaniline monoxygenase 1)
- ZNF786 (zinc finger protein 786)
- SLC38A12 (solute carrier family 38 member 12)
- H2AC12 (H2A clustered histone 12)
- STK11IP (serine/threonine kinase 11 interacting protein)
- PDZK1 (PDZ domain containing 1)
- ARG2 (arginase 2)
- SEC11A (SEC11 homolog A, signal peptidase complex subunit)
- CCNT1 (cyclin T1)
- SPATA20 (spermatogenesis associated 20)
- SMCHD1 (structural maintenance of chromosomes flexible hinge domain containing 1)
- DCTN4 (dynactin subunit 4)
- UBQLN4 (ubiquilin 4)
- TMEM63A (transmembrane protein 63A)
- NINJ1 (ninjurin 1)
- MOB3C (MOB kinase activator 3C)
- NYNRIN (NYN domain and retroviral integrase containing)
- RPS6KB1 (ribosomal protein S6 kinase B1)
- BRPF3 (bromodomain and PHD finger containing 3)
- SAP130 (Sin3A associated protein 130)
- SOD2 (superoxide dismutase 2)
- LONRF2 (LON peptidase N-terminal domain and ring finger 2)
- SETD2 (SET domain containing 2, histone lysine methyltransferase)
- KIZ (kizuna centrosomal protein)
- ANKRD35 (ankyrin repeat domain 35)
- POLR2L (RNA polymerase II, I and III subunit L)
- FAXC (failed axon connections homolog, metaxin like GST domain containing)
- FAM3B (FAM3 metabolism regulating signaling molecule B)
- AKAP13 (A-kinase anchoring protein 13)
- HTR7 (5-hydroxytryptamine receptor 7)
- DTX3L (deltex E3 ubiquitin ligase 3L)
- PCOLCE2 (procollagen C-endopeptidase enhancer 2)
- LARGE1 (LARGE xylosyl- and glucuronyltransferase 1)
- DHRS2 (dehydrogenase/reductase 2)
- FRMD1 (FERM domain containing 1)
- PEX6 (peroxisomal biogenesis factor 6)
- YWHAZ (tyrosine 3-monooxygenase/tryptophan 5-monooxygenase activation protein zeta)
- MTCL2 (microtubule crosslinking factor 2)
- FGFR4 (fibroblast growth factor receptor 4)
- TBC1D22B (TBC1 domain family member 22B)
- KCNJ11 (potassium inwardly rectifying channel subfamily J member 11)
- CCDC196 (coiled-coil domain containing 196)
- ADH4 (alcohol dehydrogenase 4 (class II), pi polypeptide)
